Organism: Mus musculus
Source: Enrichr library Ligand Perturbations from GEO
Set type: genes differentially expressed after treatment with a ligand
Resource: http://www.ncbi.nlm.nih.gov/geo/

Up-regulated or higher (317):
1200015M12Rik, Arln, Stmp1, Smim30, Resf1, 3000002C10Rik, 3930401B19Rik, 4833439L19Rik, Morf4l1-ps1, Acot9, Actb, Actr3, Adam19, Adam8, AI195381, Slfnlnc, Akirin1, Anxa8, Ap3s1, Arf4, Arf6, Arl1, Arl4c, Arl6ip5, Arpc2,
Arpc4, Atf3, Atp6ap2, Atp6v0c, Basp1, Bcl3, Bhlhe40, Bnip3, Bsg, Btg1, Btg2, Bzw1, C78339, Calm1, Capza1, Capza2, Casp8, Ccdc71l, Ccnd2, Ccng1, Cd200r4, Cd3d, Cd3g, Cd55, Cd69,
Cdk6, Cdkn1a, Chsy1, Cirbp, Cish, Cited2, Cmtm6, Cnbp, Coq10b, Cpeb4, Crisp1, Csde1, Csn2, Csrnp1, Ctla2a, Cyp51, Cysltr1, Cysltr2, Cytip, Dcun1d3, Ddx3x, Ddx5, Degs1, Dennd3, Dnajb9,
Dstn, Dusp1, Dusp14, Dusp2, Dusp4, Dusp5, Dynlt3, Dennd11, E430024C06RIK, Eef1a1, Egr1, Eif1, Eif1a, Eif4a1, Eif4a2, Eif4e3, Elovl4, Emilin2, Eomes, F2r, Fam162a, Fam20a, Fbxo28, Fli1, Fos,
Fosl2, Frmd4b, Ftl1, Fus, Fxyd5, Gabarap, Gadd45g, Gapdh, Gcnt1, Ghitm, Glipr1, Taf9-ps, Gm13363, Gm13430, Gm17767, GM19420, Gm2710, Eif1ad6, Gm5643, Speer1h, Gm7334, Gm8267, Golga7, Gpr65, Gtf2b,
Gvin1, Gzma, Gzmb, H1f2, H2bc13, H2bc4, H3f3b, Havcr2, Hbegf, Hk2, Hmgb1, Hmgcs1, Hnrnpab, Hnrnpk, Hopx, Hsp90aa1, Hspa5, Ier2, Ier3, Ifi35, Il2ra, Il2rb, Ints5, Itk, Jun,
Junb, Jund, Kcnmb2, Klf6, Klf7, Klf9, Lcp1, Ldha, Leprot, Lgals3, Lilrb4a, Litaf, Lnx2, LOC100044627, LOC100048552, Lrp12, Lrrc8c, Lsm4, Lta, Mad2l1bp, Manba, Manf, Mapk1ip1l, Mat2a, Mcl1,
Mcpt8, Mdfic, Metrnl, Mex3c, Mgat2, Mob1a, Mob4, Morf4l1, Morf4l2, Msantd4, Mt2, Mxi1, Myc, Mycn, Myl12a, Nabp1, Ncoa3, Ndel1, Ndufv3, Nedd9, Nfil3, Nfkb1, Nts, Odc1, Osm,
P4ha1, Pak1ip1, Pcna, Pdcd1lg2, Pdcl3, Pfkp, Pfn1, Pgam1, Pgk1, Phlda1, Gpi1, Pim1, Pim3, Plac8, Plekhf1, Pmaip1, Ppm1b, Ppp1r3b, Prdx5, Prf1, Prkar1a, Ptger4, Ptges3, Rab18, RAB1,
Rab5a, Rabgef1, Ran, Rap1b, Rbms1, Rfc3, Rgs18, Rheb, Rhob, Rhoq, Rnf128, Rnf34, Rnf6, Rpl13a, Rpl7, Rps14, Rps24, Rps27a, Rps29, Rraga, Rras2, S100a4, S1pr3, Sars1, Sat1,
Scd2, Sec24a, Selenok, Selenos, Serinc1, Serp1, Serpinb6a, Sertad1, Sesn2, Skil, Slamf7, Slc25a40, Slc2a1, Slc7a5, Smim15, Smpd1, Socs1, Socs2, Socs3, Socs6, Spp1, Sprtn, Sra1, Srp54a, Srp72,
Srsf5, Srsf9, Stard4, Stat3, Stk17b, Stx7, Sub1, Suco, Tbc1d2b, Tcl1b3, Tdg, Tent5a, Tes, Timm17a, Timm23, Tmed2, Tmed9, Tmsb4x, Tmx1, Tnfrsf11b, Tnfrsf13b, Tnfrsf18, Tnfrsf9, Tob1, Tor1aip2,
Tpi1, Trim16, Tuba1a, Tuba1c, Tuba4a, Ubl3, Ugcg, Utp3, Vamp3, Wdr1, Wnk1, Wsb1, Xbp1, Ywhah, Zfand5, Zfp36, Znrf2

Down-regulated or lower (283):
Zfas1, 2310061I04Rik, Selenoh, 5330426L24Rik, 9630010G10Rik, Abca2, Acsl5, Adcy7, Adgrg3, Ahcy, AI467606, Akna, Akr1a1, Ankrd37, Aprt, Arhgap45, Arhgdib, Arsb, Atf4, Atp5f1b, Atp5f1c, Atp5mc3, Atp5pf, Atp6v0d1, Atp8b4,
Avil, AW112010, B4galnt1, Babam1, Baiap3, BC094435, Birc5, Bri3, Brinp3, C1qbp, Capn2, Capns1, Cbx4, Ccnb2, Ccng2, Cct5, Cd52, Cd53, Cdc42ep3, Cdk2ap1, Cks1b, Clk1, Cmtm7, Colgalt1, Cop1,
Cox4i1, Cox7a2, Cst3, Cst7, Ctnnb1, Ctsw, Cyba, Cyc1, Dbi, Dctn2, Ddit4, Dek, Dennd4c, Dnajc15, Washc5, Eef2, Eif3f, Eif3j1, Epsti1, Esyt1, Evi2b, Fam107b, Fbxl16, Fcgr3, Gbp8,
Gfi1, Glrx, Gltp, Rps18-ps6, Gm10269, Gm10335, Gm10709, Gm12191, Gm12508, Gm16374, GM20253, Supt4b, Gm4076, Gm6402, Gnb2, Gpr160, Gpr68, Gpsm3, Grn, Gstm1, Gsto1, Gstp1, Gzmd, H2-K1, H2-L,
H2-Q6, H2-Q7, H2-T23, H2az1, H2az2, Haus8, H2ac23, Hmgb2, Hp1bp3, Hsp90ab1, Id2, Idh3b, Il17ra, Impdh2, Irf1, Itgal, Itgax, Jdp2, Jtb, Kars1, Kdm3a, Klf10, Klhl30, Klhl6, Kpna2,
Krtcap2, Lamp1, Lax1, Lgals1, LOC100503055, LOC100504949, Lrp10, Ly6e, Ly6a, Mad2l1, Man2b1, Mast3, Mknk2, Mogs, Mpv17l2, Mrpl39, Myb, Ncor2, Ndufa1, Ndufa13, Ndufa8, Ndufs2, Neat1, Nelfb, Nfkbia,
Nfkbid, Ngly1, Nkg7, Npm1, Nptn, Ca2, Nsun2, Nucb1, Nup210, Oaz1-ps, Osgin1, Pabpc1, Pbxip1, Pcbp1, Pde3b, Pebp1, Pgls, Pglyrp1, Phpt1, Pik3ip1, Plaat3, Plcg2, Pld3, Plp2, Ppib,
Ppm1j, Prdm1, Prkcsh, Prpf8, Psmb10, Psmb7, Psmb8, Psmb9, Psmc3, Psme1, Ptgr1, Ptma, Ptpn22, Ptprc, Pxn, Pygb, Qprt, Rac2, Rack1, Rassf5, Rbl2, Rilpl2, Rnaset2b, Rp9, Rpl10a,
Rpl13, Rpl18a, Rpl19, Rpl22l1, Rpl26, Rpl28, Rpl34, Rpl35, Rpl36, Rpl38, Rpl4, Rpl41, Rpl7a, Rpl8, Rplp2, Rps15, Rps17, Rps19, Rps23, Rps4x, Rps6ka1, Rpsa, Rrm2, Rsph3b, Rsrp1,
S100a10, S1pr4, Sap30, Saraf, Sash3, Selplg, Serinc3, Serpine2, Set, Sh2d5, Shisa5, Slc25a39, Slc25a4, Slc25a5, Smap2, Smc4, Smdt1, Snrpe, Snrpg, Snx5, Srp68, Srrm2, Ssna1, Ssxb1, Stmn1,
Stt3b, Sumo2, Sytl2, Tagln2, Tap2, Tbc1d10c, Trgv3, Tec, Thap11, Tma7, Tmsb15a, Tomm6, Tprg1l, Traf3ip3, Trim13, Trim28, Trp53i11, Tsc22d4, Tuba1b, Txn1, Txnip, Tyrobp, Ubald2, Ubc, Ube2c,
Ucp2, Ufc1, Vcp, Vim, Ybx3, Ypel3, Zfp36l2, Zfp512

Gene list: interleukin-2_mouse_Cytotoxic T cell line_GDS3222_ligand:207
Study: GDS3222
